Organism: Homo sapiens
Source: Harmonizome dataset CMAP Signatures of Differentially Expressed Genes for Small Molecules
Set type: small molecule perturbation
Association: gene-small molecule associations by differential expression of gene following small molecule perturbation
Measurement: gene expression by microarray

Increased expression (97):
- ABCA3 (ATP binding cassette subfamily A member 3)
- ACSF2 (acyl-CoA synthetase family member 2)
- ADCK2 (aarF domain containing kinase 2)
- ADPRM (ADP-ribose/CDP-alcohol diphosphatase, manganese dependent)
- AFG2B (AAA ATPase AFG2B)
- AKAP7 (A-kinase anchoring protein 7)
- ANAPC5 (anaphase promoting complex subunit 5)
- AP1S1 (adaptor related protein complex 1 subunit sigma 1)
- ARHGAP26 (Rho GTPase activating protein 26)
- ARHGDIA (Rho GDP dissociation inhibitor alpha)
- ARHGEF12 (Rho guanine nucleotide exchange factor 12)
- ASPSCR1 (ASPSCR1 tether for SLC2A4, UBX domain containing)
- ATP9B (ATPase phospholipid transporting 9B)
- BCL11A (BCL11 transcription factor A)
- BCL11B (BCL11 transcription factor B)
- BLZF1 (basic leucine zipper nuclear factor 1)
- BRWD1 (bromodomain and WD repeat domain containing 1)
- C11orf16 (chromosome 11 open reading frame 16)
- CASP6 (caspase 6)
- CES2 (carboxylesterase 2)
- CFLAR (CASP8 and FADD like apoptosis regulator)
- COX15 (cytochrome c oxidase assembly factor COX15)
- CPSF4 (cleavage and polyadenylation specific factor 4)
- DBT (dihydrolipoamide branched chain transacylase E2)
- DGCR8 (DGCR8 microprocessor complex subunit)
- DTX2P1-UPK3BP1-PMS2P11 (DTX2P1-UPK3BP1-PMS2P11 readthrough, transcribed pseudogene)
- ELF1 (E74 like ETS transcription factor 1)
- EMSY (EMSY transcriptional repressor, BRCA2 interacting)
- F3 (coagulation factor III, tissue factor)
- FADS3 (fatty acid desaturase 3)
- FAM50B (family with sequence similarity 50 member B)
- GGA2 (golgi associated, gamma adaptin ear containing, ARF binding protein 2)
- GPR107 (G protein-coupled receptor 107)
- GPRIN2 (G protein regulated inducer of neurite outgrowth 2)
- HSF2 (heat shock transcription factor 2)
- IFI16 (interferon gamma inducible protein 16)
- IFI6 (interferon alpha inducible protein 6)
- IL27RA (interleukin 27 receptor subunit alpha)
- INO80B (INO80 complex subunit B)
- IRAK4 (interleukin 1 receptor associated kinase 4)
- ITM2B (integral membrane protein 2B)
- KDM4D (lysine demethylase 4D)
- KLHL20 (kelch like family member 20)
- KRIT1 (KRIT1 ankyrin repeat containing)
- LMNB1 (lamin B1)
- LRRC61 (leucine rich repeat containing 61)
- MED13L (mediator complex subunit 13L)
- MICAL1 (microtubule associated monooxygenase, calponin and LIM domain containing 1)
- MIIP (migration and invasion inhibitory protein)
- MYL12A (myosin light chain 12A)
- NIPBL (NIPBL cohesin loading factor)
- NKIRAS2 (NFKB inhibitor interacting Ras like 2)
- NLK (nemo like kinase)
- NOS1 (nitric oxide synthase 1)
- OPA3 (outer mitochondrial membrane lipid metabolism regulator OPA3)
- OSBPL10 (oxysterol binding protein like 10)
- OXLD1 (oxidoreductase like domain containing 1)
- PACSIN3 (protein kinase C and casein kinase substrate in neurons 3)
- PCOLCE (procollagen C-endopeptidase enhancer)
- PHTF2 (putative homeodomain transcription factor 2)
- PLEKHM2 (pleckstrin homology and RUN domain containing M2)
- PLSCR4 (phospholipid scramblase 4)
- PNPLA4 (patatin like domain 4, phospholipase and triacylglycerol lipase)
- PPFIBP1 (PPFIB scaffold protein 1)
- PPP1R9A (protein phosphatase 1 regulatory subunit 9A)
- RALGAPA1 (Ral GTPase activating protein catalytic subunit alpha 1)
- RECQL5 (RecQ like helicase 5)
- RIMS3 (regulating synaptic membrane exocytosis 3)
- RNF19B (ring finger protein 19B)
- RNF216 (ring finger protein 216)
- SCARB1 (scavenger receptor class B member 1)
- SLC14A1 (solute carrier family 14 member 1 (Kidd blood group))
- SLC25A37 (solute carrier family 25 member 37)
- SLC35D2 (solute carrier family 35 member D2)
- SRSF11 (serine and arginine rich splicing factor 11)
- STAC (SH3 and cysteine rich domain)
- STAG3L4 (STAG3 cohesin complex component like 4 (pseudogene))
- STK16 (serine/threonine kinase 16)
- TJAP1 (tight junction associated protein 1)
- TMCC1 (transmembrane and coiled-coil domain family 1)
- TMEM242 (transmembrane protein 242)
- TMEM254 (transmembrane protein 254)
- TMEM63A (transmembrane protein 63A)
- TNFAIP2 (TNF alpha induced protein 2)
- TOPORS (TOP1 binding arginine/serine rich protein, E3 ubiquitin ligase)
- TRA2A (transformer 2 alpha homolog)
- TRIM23 (tripartite motif containing 23)
- TTC28 (tetratricopeptide repeat domain 28)
- TUBB2B (tubulin beta 2B class IIb)
- UNC45A (unc-45 myosin chaperone A)
- WRAP53 (WD repeat containing antisense to TP53)
- XYLT2 (xylosyltransferase 2)
- ZBTB1 (zinc finger and BTB domain containing 1)
- ZFYVE9 (zinc finger FYVE-type containing 9)
- ZNF22 (zinc finger protein 22)
- ZNF408 (zinc finger protein 408)
- ZNF778 (zinc finger protein 778)

Decreased expression (99):
ACYP2, ALG12, ARHGAP45, ARMC6, ASB7, AXIN1, B3GNT3, BAG4, BFSP1, C1RL, C8ORF60, CBX7, CDH7, CLCN2, CLDN15, CLEC10A, CNGB3, CORO1A, CSGALNACT1, CUL9, DDX31, DECR2, DFFB, DGCR11, DSPP,
DUSP8, DYRK3, EAF2, ECI1, EPHX2, ERCC2, ERCC5, FHIP2B, GIT1, GNA13, GPHN, GPR176, H2AC17, HOXA4, HOXB9, IFT54, IQSEC2, JCAD, KLHL36, LIMS2, LRP3, LYPD1, LYPLA2P1, MBL1P, MPP3,
MYL5, NAG18, NALF1, NBEAL2, NKX3-2, NPR3, NSD1, NXPH4, OPRPN, P2RX5, PADI1, PAQR4, PLEKHO2, PRSS16, PTCD2, PTPN6, PTTG3P, PWAR5, RANBP17, RIN1, RNASE2, RNF126P1, S100A3, SDC3, SESN1,
SH3BGR, SLC1A5, SLC25A10, SLC25A40, SLC37A1, SNAP29, TAB1, TAGLN3, TESPA1, TH, THRAP3, TOP6BL, TOR4A, TPCN1, TUBA3C, USB1, VCPIP1, WDR62, WDR76, YJU2, ZNF222, ZNF273, ZNF770, ZNF862

Gene set: viomycin-7278
